# BRD-K47673408

Organism: Homo sapiens
Source: Harmonizome dataset LINCS L1000 CMAP Chemical Perturbation Consensus Signatures
Set type: small molecule perturbation
Association: gene-small molecule associations by differential expression of gene following small molecule perturbation
Measurement: gene expression by L1000 assay

Increased expression (187):
PSG9, RBPMS, AIM2, C1R, CD207, TOPBP1, ARGLU1, STAT6, QPRT, TNS2, FOXF1, SYT11, BCL2, TFPI, ZBTB38, DPP4, TASOR, TNFSF10, GSTK1, PHC2, C1S, LETMD1, HOXB5, SERPINB1, MXRA5,
CCL4, PSG1, MAPK13, PSG7, CD248, RCAN2, SEC31B, MAP4K1, HOXB6, TPCN1, LRRK1, ADGRA2, ARHGEF5, KCNJ15, SKAP1, MCTP2, HOXB7, MTCL1, PPFIBP2, PROS1, RITA1, RNF220, TEC, ZNF318, HLA-DQB2,
COL1A1, ADGRL2, ARL2, CXCR4, PTP4A3, P2RY6, ZNF148, RAE1, COG7, RBM19, DYNC1LI2, G6PC2, PRKCQ, PCBP4, HMGB3, DHRS1, MMP2, ZIC4, BHMT2, CTBP1, TCTN1, USP48, GSTCD, PTPRN2, PFKM,
MAF, SMAD7, EHD3, TBX6, HOXB2, RNGTT, NNMT, PAEP, SUPT7L, COQ9, PAX8, ADAMTS1, IL15RA, KAT7, TOX, CD53, ASCL3, CYTIP, MBOAT2, TFCP2, TNIP2, FGA, PCBD1, CUTA, FAM50B,
NPR2, OPA1, SNTB1, METTL17, FANCG, CGA, WIPF1, SFTPB, PRPSAP2, SLC12A8, ESR1, EFEMP2, SPRY2, CHST4, SUGP2, CCL19, AHR, ARHGAP21, LIPC, POU2AF1, DYNC2I1, KLK12, SATB1, SPRY1, SNX19,
PCDH17, NRIP1, RGS5, RNF19B, BMP7, MECOM, ECHDC2, STUB1, DNAJC16, LIMS3, PDS5A, MYO6, PSMG2, HSPB8, MFF, FKBP9, FAIM, HOXA10, PGLYRP4, TMPRSS11D, NFS1, SETD6, LRRC41, IGFBP6, MYG1,
GTF2E2, STAT4, TARBP1, TMEM212, TEK, ERAP2, SUGP1, VWA8, ENO2, SMARCC2, AHNAK2, CH25H, ERCC5, KMT5B, LRCH1, KYAT1, TMEM176A, SYNRG, SEC24C, ASAP2, CIT, VPS13C, DEFB4A, HES1, TRAF5,
ENPEP, KCNA5, PLEKHA5, PRY, ZNF611, SLC10A1, SPON2, SOCS3, EDEM2, SALL1, ST6GALNAC2, UPF3A

Decreased expression (189):
ATP6V0B, KCNJ4, BID, SLC17A7, CCK, DPF1, MAD2L1BP, GSTM2, NADK, SLC31A2, OTUD7B, HPCAL4, GSTM1, PLPPR2, PANK2, CNKSR2, SLC12A5, PADI2, TFRC, OSTF1, NANS, DUSP9, ETFA, SNN, ARRB2,
NR2E1, NCF2, TRNAU1AP, SIRPA, POLR2D, RFPL1S, COQ2, EGR4, CLC, BSN, XPNPEP1, MRPL18, COG5, PTTG1IP, PPAT, NUDT11, S100G, OSBPL2, CACNG3, ATOSB, TGFB2, WIF1, CPVL, SNRPB, ACAT2,
CAMK2A, GLB1, MYOM2, PAPSS1, CAMKV, TOM1L2, GSTM3, FXYD7, RAB40A, GFRA2, SMCO4, ZNF177, RS1, GRK3, ACP1, OAZ1, MIR600HG, CEBPA, PCDHGB4, KLF10, BZW2, PHKG2, CHRNA5, DYNLT1, H1-2,
SLCO5A1, GNAI2, SERF2, OPRL1, DNTT, MYH4, ATP8B3, RMND5A, SIGLEC7, ADGRE1, GUK1, DHCR7, YBX1, HIRA, ELOVL2, NDUFA6, FOXG1, CCRL2, TMED3, COASY, MAPT, CNIH4, ADCY2, INSL5, MARK2,
ARF4, PEG3, PLEKHA2, GRPEL1, CAV1, PNPLA2, SEC24B, TMA7, HK3, EPHA5, CLIC3, SRF, MICA, OR1F2P, FLNB, WDR62, CACNA1I, WDR41, RNASEH1, GPC5, ZER1, PIP5K1A, CALCR, FKBP14, SCUBE2,
IFNGR2, GFPT1, KIAA0513, EOLA1, DDT, IL12A, DNAH17, GPR22, INKA2, SPATA2L, MACIR, SLC25A20, MAPK1, DEF8, FCGRT, ACTR2, POLR2J, SLC29A1, RABEP1, GNG4, NT5DC3, SLC3A2, PDK4, TMEM134, GRK2,
KDELR2, PILRA, SYN1, GNMT, EEF1A2, UXS1, XIC, TLR8, HRK, DAP3, CYP46A1, INPP5A, GORASP2, PARP11, PPP1R1A, STAT3, CEBPG, SSTR2, OR7A17, TM2D3, CRYBB2P1, PEX26, NKX2-5, EDDM3B, CELSR3,
TCP1, GNG3, KRT12, AP3S1, B4GALT2, DPEP2, SLC16A10, CA4, GABRA5, BET1L, CKMT2, PRSS50, IFNW1, AQP8
